Organism: Homo sapiens
Source: Harmonizome dataset NIBR DRUG-seq U2OS MoA Box Gene Expression Profiles
Set type: drug perturbation
Association: gene-drug perturbation associations by differential expression of gene following drug perturbation
Measurement: gene expression by RNA-seq

Increased expression (121):
RPS15, RPL37A, COX6B1, KRT17, ROMO1, RPL18, TMEM9, NT5C, APRT, LSM7, RPL18A, RPL8, RPL28, TIMP1, SNRPB, UBB, LGALS1, NDUFA9, TBCB, GAPDH, VPS28, SCAND1, EIF5AL1, NDUFB7, NDUFA11,
RPLP2, HSPB1, ATOX1, TMEM109, NDUFAF8, PSMC3, COX8A, NF2, HMGA1, POLD2, TIMM17B, S100A6, IMPDH2, HSD17B10, MDK, CST3, LMNA, GSDMD, RPS3, NDUFB10, C19orf33, GADD45GIP1, RPS5, COX5B, NDUFA13,
RABAC1, PHPT1, GUK1, SEC61A1, LOC112694756, BLVRB, ASPSCR1, EIF6, C12orf57, FAU, MAPKAPK2, ARL2, GPC1, BOP1, ZNF593, RPS7, PHGDH, P3H1, ELOB, LAMTOR1, S100A9, EIF3G, FES, MVP, NDUFS7,
RPS9, SSR4, NAA10, MZT2B, RUVBL2, NDUFA3, PLEC, PRDX5, RPL41, DDRGK1, TECR, DCXR, SLC25A6, PTCD1, S100A2, CCNI, UQCR11, CNPY3, DDX56, BCKDK, ECI1, LSR, MRPL52, RPL38, MAP2K2,
FAM50A, AP2M1, UBE2C, RPL15, RPS15A, PTGES2, TXN2, SSNA1, AIFM2, RPLP0, TSPAN17, SNRPD2, TUFM, MFSD2B, IFITM3, CCND3, UNC13D, CCT7, UBC, MTFP1, PAFAH1B3

Decreased expression (124):
TARDBP, ARMC1, CAV1, SRSF10, VRK2, RAB5IF, TPT1, TUBB6, ADI1, CNBP, CTNNAL1, NUP160, ARHGAP11A, JPT2, AP3S1, MRFAP1, ERH, OSBPL9, GPN1, IDH3A, CHORDC1, CFL2, SPARC, ANKRD40, HDHD2,
ANLN, LRRC37B, SCPEP1, KCNH8, MRPL37, AFG3L2, PCLO, TRIAP1, NIFK, PABPC1, EIF5B, MAPK1, NRBF2, USP21, PEBP1, CPSF7, RAN, PHF20L1, SH3RF3, YBX3, TMEM59, SMAD5, ARPC2, KTN1, DDX10,
CNRIP1, UBR7, ITGB1, NFKBIA, TMX2, BROX, IFT20, EI24, SRSF3, ARL6IP1, TPD52, RXYLT1, LBR, ADNP, YWHAG, FTSJ1, HOXA10, ZNF83, CDC42SE1, GDNF, STAT5B, TM9SF3, HMGN3, STT3B, CCT6A,
MTHFD2, TRIM37, BOD1, SMG1, ERCC8, ZNF850, SRP68, CDC50A, DEPDC1B, AK3, FAM222B, CYB5A, SENP6, GLRX5, SMAD2, SRPK1, WIPF2, IER5, MRPL30, RHOA, SPATS2L, DIMT1, TMEM18, UBE2I, EIF4G2,
OLA1, SLC30A1, FSTL1, TMEM87A, ECI2, NR3C1, GTPBP4, LATS2, ATRX, ZSWIM7, PABPC4, LIN52, SF1, FBH1, PARD6G, FHL2, ZRANB1, PDHB, STARD7, REST, WBP11, SRFBP1, DUSP12, MRPS10

Gene set: S0-EE-Y6LH_0.01uM
Dose=0.01uM, PF 6767832, M1 postive allosteric modulator targeting CHRM1 (Novartis, 118663155)
Link: https://pubchem.ncbi.nlm.nih.gov/compound/118663155
